Organism: Homo sapiens
Source: Harmonizome dataset NIBR DRUG-seq U2OS MoA Box Gene Expression Profiles
Set type: drug perturbation
Association: gene-drug perturbation associations by differential expression of gene following drug perturbation
Measurement: gene expression by RNA-seq

Increased expression (36):
- RPS21 (ribosomal protein S21)
- RPL38 (ribosomal protein L38)
- RPLP1 (ribosomal protein lateral stalk subunit P1)
- RPS29 (ribosomal protein S29)
- NDUFA9 (NADH:ubiquinone oxidoreductase subunit A9)
- COX6B1 (cytochrome c oxidase subunit 6B1)
- RPL34 (ribosomal protein L34)
- UQCR10 (ubiquinol-cytochrome c reductase, complex III subunit X)
- RPLP2 (ribosomal protein lateral stalk subunit P2)
- ROMO1 (reactive oxygen species modulator 1)
- MRPL14 (mitochondrial ribosomal protein L14)
- UBB (ubiquitin B)
- RPL35A (ribosomal protein L35a)
- C19orf33 (chromosome 19 open reading frame 33)
- RPL37A (ribosomal protein L37a)
- RPL37 (ribosomal protein L37)
- RPS15A (ribosomal protein S15a)
- RPL27 (ribosomal protein L27)
- RPL41 (ribosomal protein L41)
- UQCR11 (ubiquinol-cytochrome c reductase, complex III subunit XI)
- RPL35 (ribosomal protein L35)
- RPL18 (ribosomal protein L18)
- TMSB10 (thymosin beta 10)
- S100A2 (S100 calcium binding protein A2)
- RPL18A (ribosomal protein L18a)
- FAU (FAU ubiquitin like and ribosomal protein S30 fusion)
- RPS3 (ribosomal protein S3)
- COX6A1 (cytochrome c oxidase subunit 6A1)
- RPL39 (ribosomal protein L39)
- FOXP1 (forkhead box P1)
- C5orf46 (chromosome 5 open reading frame 46)
- NDUFAF8 (NADH:ubiquinone oxidoreductase complex assembly factor 8)
- LGALS1 (galectin 1)
- ANXA2 (annexin A2)
- RPS10 (ribosomal protein S10)
- FES (FES proto-oncogene, tyrosine kinase)

Decreased expression (2):
RNPS1, C1orf216

Set: AA-76-CL76_0.01uM
Dose=0.01uM, 2-(5-bromo-2-hydroxyphenyl)-6-methyl-4H-chromen-4-one targeting GABRA1, GABRA2, GABRA3, GABRA4, GABRA5, GABRA6 (Novartis, 1188139)
Link: https://pubchem.ncbi.nlm.nih.gov/compound/1188139
